# Characterizing Tissue Copd Subjects GSE57148 1

Organism: Homo sapiens
Source: Enrichr library RNAseq Automatic GEO Signatures Human
Set type: genes differentially expressed between conditions of a GEO RNA-seq study

Up-regulated or higher (250):
AC006486.9, AC010970.2, AC141586.5, ACACA, AGO1, AGO2, AKAP13, ANKH, ANKHD1, ANKRD17, AP000769.1, ARHGEF7, ARID1B, ARMH4, ASH1L, ATF7, ATP2A2, ATP9B, ATRN, ATXN1L, ATXN7, B4GALT5, BAZ1B, BLTP2, BPTF,
BRPF3, BTF3L4P2, C2CD3, C2CD4D, CCDC134, CCDC69, CCNK, CDC42BPB, CDK12, CFLAR, CH17-472G23.4, CHD2, CHD4, CHD6, CHD7, CHD8, CHST11, CLASP1, CLEC16A, CLPB, CMIP, CNOT1, COPB2, CRCP, CSNK1G1,
CSNK2A1, CTC-281F24.5, CTC-429P9.4, CUX1, DCAF5, DDX46, DHX8, DNAAF9, DOCK5, DPY19L2P3, DYNC1H1, DYNC2I1, EAF1, EIF3A, EIF4G1, ENTPD7, EP300, EP400, ERC1, EVC, FAM3C2P, FAT1, FBXL18, FHIP1A, FOXO3,
FYCO1, GAR1, GATC, GIGYF2, GLG1, GLYR1, GNA12, GNL3L, GPATCH8, GPR75, GRK3, HDLBP, HERC1, HERC2, HERC3, HIPK1, HIPK2, HIVEP1, HTT, HUWE1, IFFO2, IGF2R, INVS, KAT6A, KDM2A,
KDM3B, KDM5A, KIF13B, KIF1B, KMT2A, KMT2C, KMT2D, KPNA6, LARS2, LRRC37A16P, LRRC37A4P, LUZP1, MAST4, MBTPS1, MDN1, MECP2, MED1, MED13L, METTL16, MID2, MPV17L, MT-ND4L, MTCL2, MTOR, MYO1E,
NAF1, NAMPTP1, NBPF14, NCOA6, NCOR1, NCR3LG1, NDE1, NEK6, NFX1, NPIPB4, NRDE2, NSD1, NSFP1, NUDT4B, NUDT4P2, OPA3, OR2C3, OSBPL2, OSTCP1, OTULIN, PARGP1, PBLD, PDPK1, PLEKHM3, POLR2A,
POLR3D, PPARA, PRDM2, PRKAR2A, PRKDC, PRKXP1, PRR14L, PRRC2B, PRRC2C, RABGAP1, RAD54L2, RALGAPA2, RAPGEF2, RELL1, RGP1, RNASEH1, RNF213, RP11-110I1.5, RP11-211G3.2, RP11-212D19.4, RP11-274B21.1, RP11-449H3.3, RP11-484L7.2, RP11-544M22.13, RP11-673C5.1,
RP4-800G7.3, RPL7L1, RREB1, SDE2, SERINC5, SETD5, SIK3, SIPA1L1, SLC12A6, SLC25A53, SLC9D1, SMARCC1, SMC1A, SMCR8, SMG1P1, SMG1P3, SMYD4, SNRNP200, SNURF, SNX29, SPEN, SSH1, SSH2, STAT3, STIMATE,
STX17, SYNE1, TAF1, TAF5L, TATDN2P2, TBC1D5, TCF20, TCP11L1, TECPR2, TET3, THRAP3, TM9SF4, TMEM185B, TNFRSF10A, TNFRSF10C, TNRC6B, TP53BP1, TRANK1, TRAPPC10, TRIM44, TRIO, TRRAP, U2AF1, UBAP2L, UBE3C,
UBN1, UBR4, UGGT1, USP10, USP32, USP6NL, VHL, VPS13D, VPS53, VTI1A, WDFY3, WDR7, XYLB, YLPM1, ZBTB7A, ZC3HAV1L, ZFAND3, ZNF106, ZNF275, ZNF407, ZNF445, ZNF516, ZNF609, ZNF8-ERVK3-1, ZZEF1

Down-regulated or lower (250):
ABHD17C, AC090498.1, AC110615.1, AIP, AKIP1, ANAPC13, AP1S1, APRT, APTX, ARF5, ARMCX6, ATG4B, ATP5F1C, ATP5MC1, ATP5PB, ATP5PF, ATP6V0E1, BANF1, BCRP2, BLVRA, BOD1, BRF2, BSCL2, BST2, CCDC22,
CCNI, CCT6A3P, CDC16, CDK5RAP3, CDPF1, CERS5, CH507-9B2.9, CHCHD1, CHCHD2, CHKA, CHTOP, CNBP, COA3, COMMD3, COMMD6, COMMD7, COPZ1, COQ5, COX11, COX4I1, COX6A1, COX7A2, COX7A2L, COXFA4, CTC-359D24.3,
CWC15, CZIB, DCTPP1, DDT, DGUOK, DHRS1, DNAJC9, DYNLRB1, EDF1, EIF3M, ELMO3, EMC4, EXOSC8, FAM162A, FAM3A, FAM50A, FANCL, FASTK, FKBP8, FSAF1, FUOM, GLYAT, GORAB, HIKESHI, HMGB1P5,
HMGN2, HRAS, IFT43, IMMP1L, ITGB1BP1, JAGN1, JTB, LAMTOR5, LMAN2L, LMO4, LSM3, LSM5, LSM7, MALSU1, MCMDC2, MDP1, MEA1, MED30, METTL17, MFF, MGST3, MICOS13, MRFAP1L1, MRPL10, MRPL11,
MRPL13, MRPL14, MRPL15, MRPL16, MRPL27, MRPL28, MRPL9, MRPS23, MRPS24, MRPS35, MSH5-SAPCD1, MTERF3, MTFR1L, MTIF3, MTRNR2L1, MTRNR2L4, MYL12B, NAT9, NBPF25P, NDUFAB1, NDUFAF4, NDUFB6, NFKBIL1, NGDN, NMRAL1,
NPRL2, OCIAD1, ORMDL1, PARL, PAXX, PCMT1, PDRG1, PEF1, PEX16, PEX39, PGAP3, PHB1, PMF1, POLD4, POLR2G, POP4, POP5, PPIA, PPP1R8, PRDX1, PRR13, PSMA2, PSMB1, PSMB3, PSMC5,
PSMD13, PSMD4, PSMG2, PTPRCAP, RAB24, RACK1, RANGRF, RASSF7, RBM22, RBX1, REEP5, RETREG3, RIOX2, RP11-159D12.5, RP11-326A19.5, RP13-104F24.3, RP4-635E18.9, RPL15, RPL21, RPL22, RPL23A, RPL24, RPL26L1, RPL27, RPL32,
RPL36AL, RPL8, RPP30, RPS10, RPS20, RPS24, RPS25, RPS27A, RPS3A, RPS4X, RPS4Y1, RPS7, RTL8A, RTRAF, RWDD3, S100A6, SDF2, SDHAF2, SDHB, SEC61B, SERGEF, SF3B6, SLC25A17, SLC25A38, SLC35B3,
SLC39A3, SMAP1, SNRPC, SNU13, SPAG7, SPCS1, SPSB3, SRP9, SRSF9, SS18L2, STK16, STRA13, STX8, SUMO1, SUPT4H1, SYPL1, TFAP2E, THOC7, THUMPD2, THYN1, TIMCC, TM2D3, TMEM128, TMEM18, TMEM219,
TMEM222, TMEM265, TMEM60, TMEM9, TMSB4X, TMX2, TRAPPC2L, TRAPPC6A, TSEN15, UBE2B, UBE2E1, URM1, UROD, VAMP8, VDAC3, VMA22, VPS28, VPS29, ZBED5, ZC3HC1, ZFAND2B, ZMAT2, ZNF32, ZNF524, ZNHIT3

Study: GSE57148
